Organism: Homo sapiens
Source: Enrichr library Sciplex Drug Perturbation Signatures 2025
Set type: genes differentially expressed after treatment with a drug or compound
Resource: https://jaspar.elixir.no/

Up-regulated or higher (500):
AATF ABL1 ACLY ACTG1 ACTN4 ACTR3B ADAM10 ADAR ADAT1 ADCY9 ADD1 ADGRG6 ADISSP ADNP ADSS2 AFG2A AGO3 AHNAK ALDH1A1 ALDH3A1 ALG8 AMBRA1 ANKIB1 ANKRD13D ANKRD18B
ANKRD30A ANKS6 ANLN ANXA1 ANXA2 AP1G1 AP1S3 ARHGAP12 ARHGAP29 ARHGAP32 ARHGEF11 ARID4B ARPC3 ASPH ASXL1 ATAD2B ATAD5 ATF6 ATG7 ATP2B1 ATP5MG AURKA B3GNT3 B4GALT4 BABAM2
BAG4 BAZ1A BAZ1B BAZ2B BCL9L BDP1 BIRC5 BMPR2 BOP1 BRD4 BSG BUB1 CACNA2D1 CADPS2 CALM1 CAND1 CAPZB CAVIN1 CCDC138 CCDC18 CCND1 CCND3 CCT3 CCT7 CD24
CD44 CD81 CD99L2 CDC50A CDCA2 CDK17 CDK6 CEACAM6 CELSR1 CEMIP CENPE CENPF CEP120 CEP63 CHD8 CHD9 CINP CISD1 CMIP CNTNAP3 COA1 COL5A2 COX8A CPSF2 CRIM1
CSDE1 CSGALNACT1 CSNK1A1 CYB5B CYP1B1 CYRIB DAD1 DDOST DERA DHCR7 DHRS7B DHX33 DHX37 DIDO1 DKK1 DLG1 DLST DNA2 DNAJA3 DNAJC2 DNAJC3 DNAJC5 DNM1L DOCK1 DOCK7
DSG2 DTNB DTYMK DYNC1H1 DYNLL1 ECT2 EEF2 EFNA5 EIF2S1 EIF3B EIF3D EIF4E EIF4EBP1 EIF4G2 EIF4H EMP2 ENO1 ENSA EPB41L1 EREG ERMP1 ETFB EXOC4 EXOC6 FAM120B
FAR1 FAT1 FBXO11 FBXO21 FGFR1 FGG FLNA FLNB FLOT2 FNBP1 FRK FRS2 FTH1 GABRB3 GANAB GAPDH GCLC GLI2 GLRX3 GNPDA1 GNPTAB GON4L GPC6 GPHN GPR107
GPR135 GSTCD GTF2I GTF2IRD1 H2AC6 H3-3B HACD2 HADHA HDGF HECTD1 HERC2 HM13 HMBOX1 HNRNPR HNRNPUL1 HOMER2 HSP90AA1 HSP90AB1 HSP90B1 HSPA4 HUWE1 ID1 IGF1R IGF2BP1 IGSF1
ILF3 INO80 INTS7 INVS IPMK IPO5 IPO9 IWS1 JAK1 JARID2 KANK2 KATNBL1 KCNJ6 KDELR1 KDM3B KDM5C KIAA1549 KIF20B KIF21A KIF5B KPNA2 KPNB1 KRT18 KRT19 KRT8
KRT81 LAMB1 LAMP2 LARP1 LDHA LDHB LMNA LOC112694756 LONP2 LRP11 LRP1B LRPPRC LRRC8A LSG1 LSM4 LYRM4 MAP1B MAP2K2 MAP3K2 MARCHF6 MAU2 MBD5 MBNL1 MED13L MESD
METAP2 MKI67 MLLT10 MORC4 MPHOSPH10 MRPL12 MRPL13 MSH3 MTUS1 MYDGF MYH9 MYO10 NACC1 NAP1L1 NCAPD2 NCOA4 NDUFS6 NEB NECTIN1 NEDD8 NETO2 NFIA NFIB NLGN4Y NLK
NOB1 NOL10 NOL11 NONO NOP56 NOP58 NPAS2 NPM1 NPRL3 NRCAM NSF NSRP1 NT5C3A NTAQ1 NTRK3 NUP214 NUP62 OLA1 OS9 OTUD4 OTUD7B PA2G4 PACSIN2 PCDH9 PCM1
PDE4B PDE6D PDIA3 PDLIM5 PDS5A PDSS2 PEX14 PHB2 PHIP PIAS1 PIF1 PIGX PITPNC1 PKM PKN2 PLEC PLEKHA7 POLG2 POLR1A POLR2L PON2 PPP1CA PPP1R13B PPP2R5C PPP3CA
PRELID2 PRKCA PRKCI PRKDC PRRC2C PSMA5 PSMD1 PSMD2 PTCD3 PTER PTMA PTMS PTPN11 PTPN12 PTPRM PTTG1IP PUF60 PYGB QSER1 RAB10 RB1 RBBP6 RBFOX2 RBL1 RBM25
RESF1 RNF168 RNFT2 RNPEP RPL11 RPL13A RPL23 RPL27A RPL30 RPL31 RPL6 RPLP0 RPLP1 RPLP2 RPS16 RPS2 RPS23 RPS24 RPS5 RPS6 RPS8 RPTOR RRBP1 RSRC1 RSRC2
S100A10 S100A4 SAMD1 SATB2 SCD SCRN1 SEC11A SEPTIN11 SEPTIN6 SEPTIN9 SERBP1 SET SETD3 SETX SFSWAP SFT2D2 SGCD SHTN1 SIL1 SLC12A2 SLC22A23 SLC38A1 SLC3A2 SLC7A11 SLCO3A1
SLK SMC4 SMURF2 SNRPB SNRPE SNX1 SPAG1 SPATS2L SPIDR SPTBN1 SPTLC2 SRMS SRPK1 SRRM1 SRRM2 SSR1 ST6GAL1 ST6GAL2 STAU1 STK4 SZRD1 TBC1D16 TBC1D8 TBCE TDRD3
TEAD1 TFPI2 TFRC TGFBI TIMELESS TK1 TKT TMCC1 TMEM120B TMPO TMTC2 TNFRSF1A TNKS2 TNS3 TOB1 TOMM70 TOP2A TPI1 TPR TPX2 TRA2B TRAP1 TRAPPC1 TRAPPC9 TRIM11
TRIM33 TRNP1 TSEN2 TSPAN3 TTC1 TTC39C TUBA1B TUBB TUBGCP4 TXNRD1 U2SURP UACA UBASH3B UBE2E3 UBE2G1 UBL4A UBR5 UQCR11 USP24 USP47 UTP14A UTP20 VAMP2 VKORC1L1 VPS13D
VPS72 WAPL WDHD1 WDR1 WDR26 WNK1 WWC1 WWTR1 XRCC5 YARS1 YES1 YLPM1 YWHAB YWHAG YY1 ZBTB20 ZBTB7A ZC3HAV1 ZFAND5 ZFHX3 ZFP91 ZNF407 ZNF644 ZNF800 ZNRF3

Down-regulated or lower (500):
AAGAB ABCC3 ABCC4 ABTB2 ABTB3 ACAP2 ACSS1 ACTR2 ACYP2 ADGRE5 AFF1 AGAP1 AHI1 AHNAK2 AKAP13 AKAP8 AKR1B10 AKR1C1 ALCAM ALKBH5 ANK3 ANKRD11 ANKRD17 ANKRD28 ANKRD44
ANXA4 APBB2 APP ARF4 ARFGEF1 ARHGAP18 ARHGAP21 ARHGAP26 ARHGAP5 ARHGEF12 ARHGEF2 ARHGEF28 ARHGEF3 ARIH1 ARL15 ARMH3 ARPP19 ASH1L ASPHD1 ATE1 ATP6V0A1 ATRX ATXN2 AVPI1 B4GALT1
B4GALT5 BAIAP2L1 BBX BCAP31 BCAS3 BICC1 BICD1 BIRC6 BORCS5 CA12 CABLES1 CACNA1D CALR CAMK1D CAMKMT CAPN2 CAPN7 CASK CBL CCDC57 CCDC91 CD63 CDC27 CDC42BPA CDR2
CELF1 CEMIP2 CEP126 CERS6 CERT1 CHD6 CLASP1 CLIP1 CLIP2 CLIP4 CLU CNKSR2 CNKSR3 CNNM1 CNTN1 CNTNAP3B CP CPEB2 CPLANE1 CREBBP CRK CSNK1D CSNK2A2 CTSD CUL3
CUX1 CYFIP2 CYP20A1 CYP24A1 DAPK1 DCP1A DDRGK1 DENND4A DFFA DIAPH2 DIPK1A DMWD DNAAF9 DNAJC22 DNM1 DOCK5 DPY19L1 DSPP DST DSTN DUSP4 DUSP5 DYRK1A EDN1 EFR3A
EGLN1 EIF3A EIF4G3 ELF2 ELF3 ELMO1 ELOC EML4 ENAH EPB41L4A EPHX1 EPS8 ERC2 ERICH1 ESF1 ETF1 ETFA ETNK1 EVA1C EXOC6B EXT1 EXT2 EXTL3 EYA3 FAF1
FAM13A FAM13B FANCL FBXL17 FBXL4 FBXO17 FCGBP FGA FGD6 FHIT FILIP1 FMN1 FN1 FNDC3A FNDC3B FOSL1 FOXK1 FOXP1 FRAS1 FTL GALNT10 GAN GBE1 GCC2 GCNT2
GEN1 GGA2 GLDC GLIS3 GOLGA4 GOLGB1 GOLM1 GPCPD1 GPRC5A GRAMD1A GRAMD1B GRK5 GTF3C2 HDAC9 HEATR5A HECTD4 HGSNAT HIP1 HIPK3 HKDC1 HLCS HMGCS1 HNRNPL IDH1 IGF2BP2
IGFBP4 IL6ST IMMP2L IQCB1 IQGAP1 IRS2 ITGA3 ITGB1 ITGB5 ITSN1 JMJD1C JPT1 JUP KANSL1 KCNT2 KIAA1217 KIDINS220 KIF13B KMT2E KYNU LARGE1 LARP4 LCLAT1 LGALS3BP LITAF
LLGL2 LMAN2 LPGAT1 LPP LRMDA LRP10 LRRFIP2 LUC7L MACROD2 MAML3 MAP4K3 MAP4K5 MAPK1IP1L MAPK6 MBTPS2 MCM9 MCPH1 MCU MDFIC MDM2 MED13 MEIS2 METTL16 METTL8 MGAT5
MGLL MGME1 MKLN1 MLPH MROH1 MRTFA MSRA MTCH2 MTHFD1L MUC5B MVP MYEF2 MYO19 MYO1D MYO1E MYO9A MYO9B N4BP2L2 NAA25 NAA35 NAMPT NBEA NCEH1 NCOA1 NCOA2
NCOR2 NDFIP1 NEDD4 NF1 NFAT5 NFX1 NINL NIPA1 NOSTRIN NPEPPS NQO1 NR4A2 NRG1 NSD1 NUCB1 NUFIP2 NUMB OFD1 OGA OPHN1 OSBPL9 OXSR1 P4HB PAK4 PALLD
PAN3 PANK2 PAPPA PARD3 PARD3B PATJ PCCA PCED1B PCMTD1 PCNX2 PCSK5 PDE10A PDE8A PDK4 PER2 PHC3 PICALM PIP5K1A PLCB1 PLCB4 PLD3 PLD5 PLEKHA5 PLPP1 POLK
PPP1R9A PPP2R5E PPP5C PPP6R2 PRKCE PRKCSH PRKD2 PROCR PRPF6 PRPF8 PRTG PSME4 PTGR1 PTGS2 PTK2 PTPRJ PTPRK PUM2 RAB3GAP2 RABGAP1 RAD9A RAI14 RAP1B RBFOX3 RBM14-RBM4
RBM23 RBM47 RBM5 RBMX RBPMS RDX REEP3 RGS17 RHPN2 RILPL1 RIOK3 RNF138 RNF145 RNF213 RNF24 RNGTT RPAP2 RPS4X RPS7 RSF1 SBF2 SCAF11 SCFD1 SCN9A SDCCAG8
SEC23A SEC31A SENP6 SERINC2 SERINC5 SERPINB6 SERPINE1 SESTD1 SETBP1 SEZ6L2 SH3KBP1 SHANK2 SHLD2 SIK2 SIMC1 SIPA1L3 SKIL SKP1 SLC23A1 SLC25A13 SLC44A1 SLMAP SLTM SMG6 SMOC1
SOAT1 SOS1 SPG11 SPNS1 SQSTM1 SRPK2 SRSF10 SSR4 STAG2 STAMBP STAT3 STK24 STRN STX8 STYXL1 SUMF1 SYAP1 SYNE1 SYNE2 SYNJ2 SYT1 TACC2 TANC2 TAOK3 TBC1D15
TBC1D22A TBC1D4 TBK1 TBL1XR1 TBXAS1 TC2N TCF12 TFDP2 TGFBR1 TGFBR2 THOC2 THRAP3 THSD4 THSD7A TLE5 TLK1 TMC5 TMEM230 TMEM41B TMOD3 TNPO1 TNPO3 TNRC6B TNS4 TPM4
TRAM1 TRAPPC8 TSC22D1 TSPAN4 TUBGCP5 UBE2B UBE2E1 UBE2K UBE3A UBE3C ULK2 UNK UQCC1 URI1 USH1C USP22 USP3 USP48 USP9X VAPA VCAN VDAC2 VPS53 VRK2 VWA8
WAC WDR20 WIPF2 WIPI1 WSB1 WWOX WWP1 XIAP XPNPEP3 XPO1 XRN2 YAP1 YWHAE YWHAZ ZBTB5 ZCCHC7 ZCCHC8 ZDHHC17 ZFAND3 ZFAND6 ZMAT4 ZMYM4 ZNF609 ZRANB2 ZSWIM7

Set: A549 S3I-201 10UM 24H
